Organism: Homo sapiens
Source: Harmonizome dataset NIBR DRUG-seq U2OS MoA Box Gene Expression Profiles
Set type: drug perturbation
Association: gene-drug perturbation associations by differential expression of gene following drug perturbation
Measurement: gene expression by RNA-seq

Increased expression (2):
- MTHFD1 (methylenetetrahydrofolate dehydrogenase, cyclohydrolase and formyltetrahydrofolate synthetase 1)
- DDX5 (DEAD-box helicase 5)

Decreased expression (1):
FOSL2

Gene list: CA-66-GI09_10uM
Dose=10uM, 3-(3,4-Dimethoxyphenyl)-1-prop-2-enyl-7-(trifluoromethyl)indazole, Aryl hydrocarbon receptor modulator targeting AHR (Novartis, 123221518)
Link: https://pubchem.ncbi.nlm.nih.gov/compound/123221518
